Organism: Homo sapiens
Source: Enrichr library LINCS L1000 CRISPR KO Consensus Sigs
Set type: genes differentially expressed after knockdown, knockout, mutation or overexpression of the named gene
Resource: https://maayanlab.cloud/sigcom-lincs/#/Download

Up-regulated or higher (245):
ACP1, ACTN1, ADGRE5, ADM, AIM2, AK4, AMIGO2, ANXA3, ARPP19, ASNS, ATF3, ATF4, ATOX1, ATP6V0B, ATP6V0E1, ATP6V1D, ATP6V1H, B4GALT4, BAMBI, BAX, BBOX1, BCL2A1, BFAR, BTG3, BTK,
BUD31, CA2, CADM1, CALB1, CALML5, CARHSP1, CAST, CCN1, CD59, CD9, CDK14, CDKN1A, CEMIP, CHAC1, CIB1, CITED2, CLTB, CNOT4, COG7, COL11A1, CRYAB, CSTB, CTSB, CXADR, CXCL8,
CYP17A1, DDIT3, DDX3Y, DEFB1, DHRS2, DIPK1A, DKK1, DNAJA3, DRAM1, DSP, EGR1, EIF1AY, EIF2S3, EIF4EBP1, EIF5, EIF5A, ETHE1, FABP7, FAM162A, FLG, FLNA, FOLR1, FOSL1, FOXD1, FXYD3,
GBP1, GBP2, GDF15, GJA1, GOLT1B, GPI, GPNMB, GPR137B, GPRC5A, GSPT1, GSTP1, HMOX2, HSP90AA1, HSPA1A, HSPA2, HSPB1, HSPD1, IER2, IER3, IFI27, IFI35, IFI44, IFIH1, IFIT1, IFIT3,
IFIT5, IFITM1, IFITM3, IFRD1, IFRD2, IGFBP2, IL33R, INHBA, IRF7, ISG20, JPT2, JUNB, KCNJ15, KIF5C, KLF6, KLK10, KLK5, KLK7, KLK8, KPNA4, KRT13, KRT14, KRT15, KRT17, KRT5,
KRT6A, LAMC2, LBH, LCP1, LITAF, LRRC8D, LSM1, LY96, LYPD1, MAFF, MAGEA3, MAGEA6, MALT1, MBOAT2, MICA, MKLN1, MME, MMP9, MNAT1, MRPL40, MRPS16, MSMO1, MT1E, MT1F, MT1G,
MT1H, MT1HL1, MT1X, MT2A, MVP, MX1, MYO5A, NEBL, NMD3, NMI, NOX4, NPHS2, NPIPB3, NUDT4, NUPR1, OAS1, OAS2, OASL, OXTR, P4HA1, PCSK1N, PFKL, PHLDA1, PIGP, PLAUR,
PMAIP1, POLD4, POLR2I, PPP2R2A, PRSS21, PSAT1, PSMB8, PTHLH, PTX3, RAB11FIP1, RAB29, RAI14, RAP1B, REEP5, RELB, RFC2, RGS20, RHCG, RND3, RPS27L, RRAGD, RSL1D1, RTP4, S100A14, SAT1,
SCEL, SELENOT, SERPINB2, SERPINB5, SERPINB7, SERPINB8, SERPINE1, SH3GLB1, SLC2A1, SLC31A2, SLC6A14, SLPI, SORBS3, SP100, SP110, STK17A, STYXL1, SUGCT, TARP, TCEA1, TCL1A, THBS2, TM4SF1, TMBIM1, TNFRSF11B,
TNFRSF12A, TNFSF10, TNFSF4, TPM4, TREM1, TRIM16, UBE2L6, UBFD1, VAMP5, VAPB, VAT1, VSNL1, WASHC4, WDR1, YIPF5, ZBED2, ZMAT3, ZNF267, ZNF91, ZYX

Down-regulated or lower (241):
ABCA8 ABHD2 ACKR1 ACSL5 ADA2 ADAM28 ADCY1 ADD1 ADGRF5 ADH1B ADH1C AGR2 AGT AHR AKAP7 AKR1C1 AKR1C2 AKR1C3 ALDH1A1 AMT ANKRD10 ANP32E ANPEP APLP2 APOD
ARB2A ARGLU1 ARHGEF40 ASPM ASRGL1 ATP1A2 ATP2A2 ATP8A1 BTBD3 C4BPA C6 CBX5 CCL19 CCNB1 CD14 CD302 CD36 CD58 CDK5RAP3 CDO1 CEBPA CERK CES1 CES3 CFH
CHN2 CHRDL1 CILP CKB CLCA1 CLEC3B CLU COL14A1 COQ8A CP CPB1 CPE CPS1 CPVL CST3 CTBP1 CTSZ CXCL14 CYCS CYP2A6 CYP3A4 DACH1 DCLK1 DDX39A DES
DNM1L DPM3 DPYSL2 EEF1A2 EFHD2 ELN EML3 EPB41L3 FADS1 FAIM FASN FBLN1 FBLN2 FGFR3 FGL2 FHL1 FIS1 FOXN3 FRZB FUBP1 FXYD1 FXYD6 FZD2 G0S2 GAL
GNA11 GNG11 GOLGA8H GOLM1 GRB14 GUSB GYG2 HMGB1 HMGB2 HMGB3 HNMT HNRNPA2B1 HNRNPA3 HNRNPH1 HNRNPR HSD17B2 HSPB8 IGF1 IGFBP6 INPP5A INSR ISYNA1 KANK2 KAZN KIF14
KIF15 LBR LEF1 LEPR LGR5 LMNB2 LUC7L3 LYZ MAN2A1 MANSC1 MAOA MAP2K6 MAP7 MBP MFAP4 MYH11 NAA40 NBPF10 NDRG2 NEFH NEK2 NFIB NID2 NLGN4X NR2F1
OGN OLFM1 OLFM4 OPHN1 OSR2 P2RX1 PAFAH1B1 PAN2 PBX1 PCOLCE PDE10A PDGFD PDGFRA PDLIM3 PDZK1 PHACTR2 PLA2G2A PLAT PLCB3 PLPP3 PMP22 PNISR PNMA1 PRDX2 PRKCB
PRKDC PSRC1 PTGDS PTGIS PTP4A2 RAI2 RAMP3 RCAN2 REC8 REEP1 REG3A RFX5 RGS5 RHOBTB3 RNASE1 RPA1 RPIA RTN1 RTN2 SCD SCD5 SCGB1D2 SCGB2A1 SERPINF1 SFRP4
SIDT2 SLC24A3 SLC26A2 SLC37A4 SLCO1B3 SMARCC2 SMC1A SMYD3 SNX1 SORBS2 SORL1 SPA17 SPINK2 SRC SRSF6 SSBP2 ST18 STEAP3 STS SUB1 SUGP2 SUN1 TARDBP TBC1D12 TCF4
TENT5A THBS4 TMEM176B TMT1A TOX3 TPSAB1 TPSB2 TSPAN7 TTN TXLNA UPF3A VPS13C VWF ZBTB18 ZNF423 ZZEF1

Gene set: MINDY1
